CPC015 NPC 24H-amsacrine-10.0
Homo sapiens, Enrichr library LINCS L1000 Chem Pert

Set type: genes differentially expressed after treatment with a drug or compound
Resource: https://clue.io/

Up-regulated or higher (90):
- AARS1 (alanyl-tRNA synthetase 1)
- ADAT1 (adenosine deaminase tRNA specific 1)
- ADK (adenosine kinase)
- ALG12 (ALG12 alpha-1,6-mannosyltransferase)
- ALG8 (ALG8 alpha-1,3-glucosyltransferase)
- ALOX5AP (arachidonate 5-lipoxygenase activating protein)
- ANXA2P1 (annexin A2 pseudogene 1)
- APOBEC3A (apolipoprotein B mRNA editing enzyme catalytic subunit 3A)
- APOBEC3B (apolipoprotein B mRNA editing enzyme catalytic subunit 3B)
- APOE (apolipoprotein E)
- ATP2A3 (ATPase sarcoplasmic/endoplasmic reticulum Ca2+ transporting 3)
- BRD3OS (BRD3 opposite strand)
- CBX3 (chromobox 3)
- CCND2 (cyclin D2)
- CD163 (CD163 molecule)
- CD4 (CD4 molecule)
- CD80 (CD80 molecule)
- CHN1 (chimerin 1)
- CLCNKB (chloride voltage-gated channel Kb)
- CTRB2 (chymotrypsinogen B2)
- CYP1A2 (cytochrome P450 family 1 subfamily A member 2)
- DEPTOR (DEP domain containing MTOR interacting protein)
- DTNA (dystrobrevin alpha)
- ERG28 (ergosterol biosynthesis 28 homolog)
- FBLN2 (fibulin 2)
- FERMT2 (FERM domain containing kindlin 2)
- GDF10 (growth differentiation factor 10)
- GNL3L (G protein nucleolar 3 like)
- GSAP (gamma-secretase activating protein)
- GYS1 (glycogen synthase 1)
- HAVCR1 (hepatitis A virus cellular receptor 1)
- HHLA1 (HHLA1 neighbor of OC90)
- HUS1 (HUS1 checkpoint clamp component)
- IL17RB (interleukin 17 receptor B)
- ITGA2B (integrin subunit alpha 2b)
- ITGA7 (integrin subunit alpha 7)
- ITGBL1 (integrin subunit beta like 1)
- ITPR1 (inositol 1,4,5-trisphosphate receptor type 1)
- KCNJ12 (potassium inwardly rectifying channel subfamily J member 12)
- KCNMA1 (potassium calcium-activated channel subfamily M alpha 1)
- KCNN4 (potassium calcium-activated channel subfamily N member 4)
- KCNS3 (potassium voltage-gated channel modifier subfamily S member 3)
- KIF17 (kinesin family member 17)
- LHFPL6 (LHFPL tetraspan subfamily member 6)
- LMO4 (LIM domain only 4)
- LMX1B (LIM homeobox transcription factor 1 beta)
- LOXL2 (lysyl oxidase like 2)
- MBNL1 (muscleblind like splicing regulator 1)
- MLNR (motilin receptor)
- MMP2 (matrix metallopeptidase 2)
- MTCL1 (microtubule crosslinking factor 1)
- MYCBP (MYC binding protein)
- NEU2 (neuraminidase 2)
- NPAS2 (neuronal PAS domain protein 2)
- NPM1 (nucleophosmin 1)
- NPR1 (natriuretic peptide receptor 1)
- NR0B1 (nuclear receptor subfamily 0 group B member 1)
- NRXN2 (neurexin 2)
- NSUN6 (NOP2/Sun RNA methyltransferase 6)
- NTRK2 (neurotrophic receptor tyrosine kinase 2)
- NUBP2 (NUBP iron-sulfur cluster assembly factor 2, cytosolic)
- NUDT9 (nudix hydrolase 9)
- P4HA2 (prolyl 4-hydroxylase subunit alpha 2)
- PGAM1 (phosphoglycerate mutase 1)
- PIGF (phosphatidylinositol glycan anchor biosynthesis class F)
- PPP2R3C (protein phosphatase 2 regulatory subunit B''gamma)
- PRKX (protein kinase cAMP-dependent X-linked catalytic subunit)
- PRNP (prion protein (Kanno blood group))
- PRX (periaxin)
- PTMA (prothymosin alpha)
- PTPRC (protein tyrosine phosphatase receptor type C)
- QKI (QKI, KH domain containing RNA binding)
- RERE (arginine-glutamic acid dipeptide repeats)
- SERPINA6 (serpin family A member 6)
- SLC29A1 (solute carrier family 29 member 1 (Augustine blood group))
- SNU13 (small nuclear ribonucleoprotein 13)
- SRCAP (Snf2 related CREBBP activator protein)
- STK38 (serine/threonine kinase 38)
- SUB1 (SUB1 regulator of transcription)
- TAF6 (TATA-box binding protein associated factor 6)
- TBC1D1 (TBC1 domain family member 1)
- TBX10 (T-box transcription factor 10)
- TCF12 (transcription factor 12)
- TCP10L3 (t-complex 10 like 3 (pseudogene))
- TDRD3 (tudor domain containing 3)
- TGFBR2 (transforming growth factor beta receptor 2)
- TLE6 (TLE family member 6, subcortical maternal complex member)
- TMPRSS3 (transmembrane serine protease 3)
- TNFRSF11B (TNF receptor superfamily member 11b)
- WSB1 (WD repeat and SOCS box containing 1)

Down-regulated or lower (147):
ABAT ABCC3 ABLIM1 ACAP1 ACTR5 ADSS2 AICDA AJAP1 ALPK3 ANKRD36BP2 APOBEC3G APOC4 APOD APPBP2 APRT ARHGAP25 ARHGAP33 ARSL ASGR2 ASIC3 ASPH ATP5MJ ATP5PB ATP6V1D BAD
BFSP1 BIRC3 BLCAP BMAL1 BNIP3L BRCA2 C2CD2 C2CD2L C8A CA4 CACNA1I CALB2 CALR CAMK2G CASP1 CASP3 CCL22 CCL8 CCN2 CCNT2 CD320 CD47 CD7 CD86 CDC42BPA
CDK2 CDK5RAP3 CEBPE CENPN CHIC2 CIAO3 CIAPIN1 CNGB3 CNPY2 CNTLN COA1 COL11A2 CPNE6 CROCC CSPG5 CSTF1 CTNND1 CUL9 CYP2A6 CYP2D6 CYTL1 DAPK3 DDR1 DEGS1 DENND4C
DIAPH1 DNAJB12 DNAJC9 DOK4 DPT ECPAS EED EGR4 EHBP1 EML3 EPS8 EPX ERG ESRRA ETFB FAM149B1 FAM222B FASTKD1 FDPS FERMT2 FHL1 GABRR2 GFPT1 GNAS GRID2
GRK3 GTF2H5 GTPBP4 H2BC12 HBB HDAC6 HMBS ILK KCNA6 KHDC4 KIFBP LINC00574 LINC00588 LINC01558 LSR MAPKAPK5 MYL9 NET1 NGRN NPBWR2 NTRK2 PGRMC1 PIK3R4 PIP4K2B PPID
QTMAN RAI14 RITA1 SBSPON SCAND1 SLC35F6 SNCA SRC STAT5B STX1A TIMELESS TIMM17B TMEM259 TOP2A TSEN2 TSPAN6 TWF2 VPS28 YJU2 YME1L1 ZNF821 ZNF83
